Organism: Homo sapiens
Source: Enrichr library LINCS L1000 Chem Pert
Set type: genes differentially expressed after treatment with a drug or compound
Resource: https://clue.io/

Up-regulated or higher (44):
COL19A1 IREB2 IGF2R ARHGEF10 FBXO11 ITSN1 NPR1 ALDOA ALDH9A1 PYY ERAL1 CLEC1B CD8B NMT1 HLTF BBS4 ANKRA2 MAP4K5 EIF4E TADA3 KNG1 FOXG1 IRF1 CHML AKR1A1
NPHS2 RFX1 AKIRIN2-AS1 EID1 CAMSAP1 JPT2 KCND3 CCNC ERLIN1 ARHGAP28 DCAF6 CDHR1 TFEB PDS5A ITGBL1 CLEC2B IGFALS EFCAB11 SNX6

Down-regulated or lower (60):
- SESN1 (sestrin 1)
- ZNF821 (zinc finger protein 821)
- PPP2R5D (protein phosphatase 2 regulatory subunit B'delta)
- NFE2L2 (NFE2 like bZIP transcription factor 2)
- FGA (fibrinogen alpha chain)
- PPIE (peptidylprolyl isomerase E)
- MELK (maternal embryonic leucine zipper kinase)
- CHTOP (chromatin target of PRMT1)
- CUL5 (cullin 5)
- ADAR (adenosine deaminase RNA specific)
- HBS1L (HBS1 like translational GTPase)
- LGI1 (leucine rich glioma inactivated 1)
- PLA2G15 (phospholipase A2 group XV)
- DNAJC9 (DnaJ heat shock protein family (Hsp40) member C9)
- PTGER4 (prostaglandin E receptor 4)
- MAST2 (microtubule associated serine/threonine kinase 2)
- RAC2 (Rac family small GTPase 2)
- CRCT1 (cysteine rich C-terminal 1)
- CORO1A (coronin 1A)
- GRM1 (glutamate metabotropic receptor 1)
- RPP38 (ribonuclease P/MRP subunit p38)
- DHRS2 (dehydrogenase/reductase 2)
- HAUS5 (HAUS augmin like complex subunit 5)
- NTRK2 (neurotrophic receptor tyrosine kinase 2)
- AP3S2 (adaptor related protein complex 3 subunit sigma 2)
- CD7 (CD7 molecule)
- CD33 (CD33 molecule)
- BBIP1 (BBSome interacting protein 1)
- LRFN4 (leucine rich repeat and fibronectin type III domain containing 4)
- HS3ST1 (heparan sulfate-glucosamine 3-sulfotransferase 1)
- ATP5MJ (ATP synthase membrane subunit j)
- HPCAL4 (hippocalcin like 4)
- CD27 (CD27 molecule)
- CALCRL (calcitonin receptor like receptor)
- DOCK5 (dedicator of cytokinesis 5)
- CACNA1I (calcium voltage-gated channel subunit alpha1 I)
- CAPRIN1 (cell cycle associated protein 1)
- CAPNS1 (calpain small subunit 1)
- RADX (RPA1 related single stranded DNA binding protein, X-linked)
- AGK (acylglycerol kinase)
- DTX2 (deltex E3 ubiquitin ligase 2)
- DDX19A (DEAD-box helicase 19A)
- MTCL1 (microtubule crosslinking factor 1)
- CXCR1 (C-X-C motif chemokine receptor 1)
- FAM163A (family with sequence similarity 163 member A)
- ATP9A (ATPase phospholipid transporting 9A)
- GOLGB1 (golgin B1)
- ABHD5 (abhydrolase domain containing 5, lysophosphatidic acid acyltransferase)
- CCDC181 (coiled-coil domain containing 181)
- FDFT1 (farnesyl-diphosphate farnesyltransferase 1)
- ZNF586 (zinc finger protein 586)
- GAR1 (GAR1 ribonucleoprotein)
- PRB1 (proline rich protein BstNI subfamily 1)
- ADCK2 (aarF domain containing kinase 2)
- ZNF83 (zinc finger protein 83)
- ANKRD36BP2 (ankyrin repeat domain 36B pseudogene 2)
- IGHM (immunoglobulin heavy constant mu)
- COCH (cochlin)
- GNA15 (G protein subunit alpha 15)
- AUP1 (AUP1 lipid droplet regulating VLDL assembly factor)

Set: CPC017 A549 24H-odq-10.0
